# ranolazine mus musculus gpl1261 gse25767 chdir

Organism: Mus musculus
Source: Enrichr library Drug Perturbations from GEO 2014
Set type: genes differentially expressed after treatment with a drug or compound
Resource: http://www.ncbi.nlm.nih.gov/geo/

Up-regulated or higher (1066):
1110002E22Rik, 2310022B05Rik, 2310061I04Rik, 2900097C17RIK, 4933411K05Rik, 9430041P20Rik, 9530068E07Rik, Aamdc, Abca8a, Abcc9, Abcd3, Abhd4, Ablim1, Acaa1a, Acaa2, Acacb, Acads, Acadsb, Acadvl, Aco2, Acot7, Acss1, Actr10, Actr3, Adcy6,
Adcy9, Adgrf5, Adipor1, Adipor2, Adprh, Adrm1, Afap1l1, Agl, Agpat3, Ahcyl1, Ahnak, Ahsa1, Ak1, Ak3, Ak4, Akr1a1, Akr1b1, Akt1, Akt2, Alas1, Alas2, Aldoa, Alkbh7, Amd1, Amz2,
Anapc5, Angptl2, Ank2, Antxr2, Ap1b1, Ap4s1, Aplnr, Aplp2, Apoe, Aqp1, Arf1, Arglu1, Arhgdia, Arhgef7, Armc1, Arpc2, Arrdc3, Art1, Asb2, Asb8, Atg4d, Atg9a, Atp11a, Atp1a1, Atp1a2,
Atp1b1, Atp5f1d, Atp5f1e, Atp5mc2, Atp5me, Atp5mf, Atp5mj, Atp5po, Atp6ap1, Atp6v0b, Atp6v0c, Atp6v1b2, Atp6v1g1, Atp9a, Atrx, Atxn10, Atxn2, Auts2, Azin1, B4galt1, Bag1, Bag3, Bag6, Baz1b, BC002163,
BC024659, BC090627, BC094435, Bcam, Bckdha, Bckdk, Bfar, Bicd2, Blmh, Bmpr2, Bnip2, Bod1, Bpgm, Bud31, Ca14, Ca3, Cab39, Cacfd1, Cacna2d1, Calr, Calu, Camta1, Canx, Cap2, Capns1,
Capzb, Casq2, Cav3, Cavin1, Cavin2, Cavin4, Cbx3, Cbx5, Ccdc141, Ccdc47, Ccdc50, Cct3, Cct4, Cct6a, Cct7, Cd34, Cd74, Cd93, Cd99l2, Cdc34, Cdc37, Cdh13, Cdh2, Cdh5, Cdk16,
Cdk2ap1, Cds2, Cebpb, Celf1, Cep350, Cert1, Ces5a, Cfl1, Chchd1, Chchd7, Chd4, Chmp4b, Chp1, Chrac1, Chtop, Cisd1, Cisd3, Cish, Cited2, Ckm, Clcn4, Cldn12, Clpp, Cltc, Cluh,
Cmya5, Cntd1, Coa3, Cog4, Col3a1, Col4a1, Col4a2, Col6a1, Col6a2, Col6a3, Cop1, Cops9, Coq10a, Coq8a, Coq9, Cox10, Cox14, Cox17, Cox20, Cox6a1, Cox6a2, Cox6b1, Cox6c, Cox7a1, Cox7a2l,
Cox8a, Cox8b, Cpeb4, Cpt2, Crat, Crybg3, Cs, Csnk1a1, Cstf2t, Ctbp1, Ctdnep1, Ctnna1, Ctsb, Ctsd, Cuedc2, Cyfip2, CYHR1, Dag1, Dazap2, Dbi, Dbp, Dcaf11, Dctn2, Ddb1, Ddit4,
Ddr1, Ddx39b, Ddx6, Decr1, Depp1, Des, Dgat2, Dhrs7c, Dip2b, Dip2c, Dlat, Dlst, Dmpk, Dnaja1, Dnaja3, Dnajb2, Dnajc28, Dnm1l, Doc2g, Dpt, Drap1, Dsg2, Dst, Dusp1, Dusp3,
Dync1h1, Dynlt1b, Dyrk2, Ech1, Ecsit, Edf1, Eef1a2, Eef1akmt1, Eef1d, Eef1g, Eef2, Egln1, Egln3, Egr1, Ehbp1l1, Ehd4, Ei24, Eif2b4, Eif2s3x, Eif3d, Eif3f, Eif3i, Eif3k, Eif4e, Eif4g1,
Eif4g2, Eif4h, Eif5a, Elk4, Elob, Emc10, Emilin2, Endog, Eng, Eno1, Eno1b, Eno3, Entrep1, Epas1, Epb41, Epc1, Eri3, Errfi1, Etf1, Etfb, Ets2, Ewsr1, Faf1, Fam174b, Fam20b,
Fam234a, Fam78a, Fastk, Fastkd2, Fau, Fblim1, Fbln1, Fbn1, Fem1a, Fgf1, Fgf13, Fh1, Fhod3, Fitm1, Fitm2, Fkbp1a, Fkbp4, Fkbp8, Flii, Flnc, Flot2, Fmc1, Fndc5, Foxn3, Fsd2,
Fstl1, Fuca2, Fus, Fyco1, G3bp1, Gaa, Gabarap, Gadd45gip1, Gdi2, Ghr, Glg1, Glrx5, Gm10335, Gm16409, Gm17669, GM19393, GM19420, Gm19579, GM19747, GM19820, Gm20014, GM3601, Gm4076, Gm5526, Gm5578,
Gmpr, Gnai2, Gnb2, Gnpat, Got2, Gpam, Gpd1l, Gpi1, Gpr146, Gpsm1, Gpx4, Grb10, Grcc10, Grina, Grn, Gsn, Gstp1, Gtf2i, H1f0, Hacd1, Hadha, Hapstr1, Hba-a1, Hba-a2, Hbb-bs,
Hbs1l, Hdlbp, Herpud1, Hexim1, Hhatl, Higd1a, Hint1, Hint3, Hjv, Hk1, Hk2, Hmbs, Hmgcs1, Hmgn1, Hmgn2-ps1, Hmox2, Hnrnpa3, Hnrnpu, Hopx, Hrc, Hsd17b10, Hsp90ab1, Hsp90b1, Hspa1b, Hspa5,
Hspa8, Hspa9, Hspb8, Hspd1, Hspe1, Hspg2, Hsph1, Htra1, Hycc1, Ide, Idh2, Idh3g, Ift81, Igf2r, Igfbp4, Il6st, Ilrun, Inpp5a, Ipo13, Iqsec1, Irf2bpl, Irs1, Isoc1, Itga7, Itgb1bp2,
Itgb5, Itm2a, Bri3, Itpkb, Josd1, Josd2, Jph2, Jun, Kat2b, Kcna5, Kcnip2, Kcnk3, Kctd2, Kdelr1, Khdrbs1, Kif13a, Kif1c, Klf2, Klf6, Klf9, Klhdc3, Klhl23, Kmt5a, Kpna1, Lama2,
Lamb1, Lamb2, Lamp1, Lamp2, Lamtor1, Laptm4b, Larp4, Larp4b, Lbh, Lclat1, Ldb3, Ldha, Ldhb, Lgals1, Lgr6, Limch1, Lman1, Lman2, Lmo7, Lnpep, LOC100044508, LOC100045148, LOC100503055, LOC100504834, LOC100505293,
LOC78032, Loxl1, Lpgat1, Lpin1, Lrpprc, Lsm3, Ltbp4, Lynx1, Macf1, Macrod1, Maf1, Maged1, Magi3, Map1lc3a, Map2k2, Map2k3, Map2k7, Map4, Map7d1, Mapk14, Mapkapk2, Mat2a, Mavs, Mcf2l, Mcl1,
Mcrip2, Mdp1, Me3, Mef2a, Mef2d, Metap1, Metrn, Mettl23, Mfhas1, Mfn1, Mfn2, Mgat4b, Mgll, Mgrn1, Micall1, Micos10, Micos13, Miga2, Mlf1, Mmp15, Mgat1, Morf4l1, Mpnd, Mpv17, Mrpl11,
Mrpl12, Mrpl23, Mrpl33, Mrpl34, Mrpl47, Mrpl52, Mrps12, Mrps16, Mrps21, Mrps24, Mrps35, Msl1, Msn, Msrb1, Mtch1, Psap, Mtfp1, Mtmr3, Mtres1, Mtus2, Myadm, Mybpc3, Myh9, Mylk3, Mylk4, Myo10,
Myo18a, Myo1c, Myom1, Myom2, Myoz2, Mypn, Naca, Nap1l4, Ncbp2as2, Nceh1, Ncor2, Ndrg2, Ndrg4, Ndufa10, Ndufa11, Ndufa3, Ndufa5, Ndufa7, Ndufb10, Ndufb11, Ndufb2, Ndufb5, Ndufb7, Ndufb9, Ndufc1,
Ndufc2, Ndufs2, Ndufs6, Ndufs7, Ndufs8, Ndufv1, Nebl, Nek9, Nenf, Nf2, Nfe2l1, Nfia, Nfib, Nfkbia, Nid1, Nisch, Noct, Nop53, Nr1d2, Sf1, Nrdc, Nrep, Nrp1, Nucleolin, Nudt16l1,
Nudt19, Nudt3, Nudt4, Nudt8, Nutf2-ps1, Oaz1, Oaz2, Obscn, Ociad1, Ogdh, Oip5os1, Opa3, ORF61, Osbp2, Oxct1, P3h4, Pabpc4, Pacsin3, Paics, Palld, Pam16, Paqr9, Parm1, Parva, Pcbp1,
Pcbp4, Pcdh7, Pcsk6, Pcyox1, Pdcd5, Pde1c, Pde4dip, Pdgfrb, Pdk1, Pdk2, Pdk4, Pdlim1, Pdpr, Pdrg1, Peak1, Perm1, Perp, Pfdn5, Pfdn6, Pfkl, Pfkm, Pgam2, Pgap2, Pgap4, Pgk1,
Pgls, Pgm2, Pgp, Phb1, Phb2, Phc2, Phlda1, Phpt1, Phtf2, Picalm, Pigq, Pik3r1, Pim3, Pink1, Pip4k2b, Pisd-ps3, Pkig, Pkm, Pkp4, Plaat3, Plec, Plekhf1, Plin4, Plin5, Plod1,
Plpp1, Plpp3, Plxnb2, Plxnd1, Pmpca, Pnpla2, Podxl, Poldip2, Polr2b, Polr2i, Polr2l, Polr2m, Popdc2, Ppargc1a, Ppib, Ppif, Ppm1k, Ppm1l, Ppp1ca, Ppp1r12b, Ppp1r14b, Ppp1r14c, Ppp2r1a, Ppp2r5a, Ppp5c,
Ppp6r3, Prdx5, Prickle4, Prkaca, Prkag1, Prmt1, Prpf19, Prpf8, Prrc2a, Prrc2b, Prrx1, Psma6, Psmb3, Psmb4, Psmc2, Psmd11, Psmd2, Psmd3, Psme1, Psme4, Ptdss2, Ptges3, Ptgr2, Ptov1, Ptp4a2,
Ptp4a3, Pttg1, Pxdn, Pxmp2, Tns1, Pygb, Pygm, Qdpr, R3hdm2, R3hdm4, Rab11a, Rab11b, Rab14, Rab7, Rac1, Rack1, Rad23b, Rad9b, Raf1, Ramp1, Ramp2, Rap1b, Rassf3, Rbbp4, Rbbp7,
Rbm14, Rbm20, Rbm24, Rbm38, Rbm42, Rbms2, Rbpms, Rbpms2, Rbx1, Rcan2, Rcsd1, Rdh5, Reep5, Rere, Rflnb, Rgs2, Rgs5, Rhob, Rhobtb1, Rhoc, Rhot2, Rilpl1, Ripor1, Rn18s, Rnf10,
Rnf128, Rnf14, Rnf187, Rnpepl1, Rnps1, Romo1, Rp9, Rpia, Rpl10a, Rpl13, Rpl13a, Rpl14, Rpl14-ps1, Rpl17-ps9, Rpl18, Rpl19, Rpl21, Rpl22, Rpl23, Rpl23a, Rpl26, Rpl27, Rpl27a, Rpl28, Rpl29,
Rpl3, Rpl30, Rpl31, Rpl31-ps12, Rpl31-ps17, Rpl32, Rpl34, Rpl35, Rpl35a, Rpl36, Rpl36a, Rpl36al, Rpl37, Rpl37rt, Rpl38, Rpl39-ps1, Rpl3l, Rpl4, Rpl41, Rpl5, Rpl6, Rpl7, Rpl8, Rpl9, Rplp0, Rplp1,
Rplp2, Rpn1, Rps10, Rps12, Rps13-ps5, Rps14, Rps15, Rps15a, Rps16-ps2, Rps17, Rps18, Rps18-ps6, Rps2, Rps20, Rps21, Rps23, Rps24, Rps25, Rps26, Rps27rt, Rps28, Rps29, Rps5, Rps6, Rps6-ps4,
Rps8, Rps9, Rpsa, Rrbp1, Rsrp1, Rtn2, Rtn3, Rxrb, Samm50, Sar1a, Cd36, Scarb2, Scn5a, Sdha, Sdhc, Sdhd, Sec24c, Sec61g, Selenot, Selenow, Sem1, Sema3f, Serinc3, Serpinh1, Sesn1,
Set, Sf3a2, Sf3b2, Sgms1, Sgta, Sh3glb1, Shld1, Ski, Slc12a7, Slc16a1, Slc20a2, Slc25a20, Slc25a33, Slc25a34, Slc25a37, Slc25a39, Slc2a4, Slc38a10, Slc38a2, Slc41a1, Slc41a3, Slc44a2, Slc7a1, Smad4, Smarca4,
Smarcd3, Smdt1, Smoc2, Smpd1, Sms, Smyd1, Smyd2, Snca, Snrk, Snrnp200, Snrpb, Snrpe, Snrpg, Snx17, Sod1, Sod2, Sord, Sparc, Spcs1, Speg, Spg7, Spop, Sptb, Srl, Srp14,
Srpra, Sspn, Stard7, Stard8, Stat5b, Stk39, Stom, Stt3b, Stub1, Suclg2, Sumo1, Sun2, Sympk, Syngr2, Synpo2, Taldo1, Tapbp, Tardbp, Tbc1d9b, Tbca, Tcaim, Tcap, Me1, Tcf4, Tcp1,
Tead1, Tecr, Tef, Tent5c, Tesc, Tfrc, Tgm2, Timm13, Timm44, Timp2, Timp4, Tle5, Tln1, Tln2, Tmbim6, Tmcc3, Tmem109, Tmem147, Tmem160, Tmem182, Tmem256, Tmem38a, Tmem50b, Tmsb10, Tmx1,
Tmx2, Tnfaip8, Tnks2, Tnni3k, Tnrc18, Tns2, Tob2, Tollip, Tom1, Tom1l2, Tomm20, Tomm40, Tpi1, Tprg1l, Trak1, Trim35, Trmt2b, Trp53inp2, Tsc22d1, Tsc22d3, Tsc22d4, Ttc3, Ttll1, Tuba1a, Tuba1b,
Tuba4a, Tuba8, Tubb2a, Tubb4b, Tubb5, Tufm, Txn1, Txn2, Txndc15, Txnip, Uba1, Ubald2, Ube2m, Ube2r2, Ube2v1, Ube3a, Ube3b, Ubqln1, Ubqln4, Ubr2, Ubxn1, Ucp3, Ulk1, Unc45b, Unc50,
Uqcc2, Uqcr11, Uqcrh, Uqcrq, Urod, Usf2, Usp13, Usp19, Usp2, Vamp3, Vapa, Vcp, Vdac1, Vegfb, Wbp1l, Wdfy3, Wfs1, Wipi1, Wnk1, Wsb2, Xpot, Ybx1, Ybx3, Ythdf1, Ywhab,
Ywhae, Ywhag, Ywhaq, Ywhaz, Zc3h7b, Zcrb1, Zfand3, Zfand6, Zfp106, Zfp526, Zfr, Zmiz1, Zmynd11, Znhit1

Down-regulated or lower (788):
Sgcb, Tnfrsf12a, Cav1, Hnrnpab, Ube2d3, Ccng1, Nfs1, Psap, Uba3, Plet1os, Tmem126a, Cp, LOC100503721, Asb5, Dpm1, Rap1a, Asb15, Pdlim5, Slc25a12, Ddx5, Fundc2, Phyhd1, Zfand3, Dnajb4, Rnps1,
Pdcd6, Corin, Efemp1, Ssbp1, Cst3, Vdac2, Spp1, Tug1, Papola, Uqcrfs1, Comt, Htatip2, Apobec2, Actb, Dnaja2, Sorbs2, Pdia3, Samd4, Morf4l1, Retreg1, Plpbp, Mrnip, Snx13, Ubl3, Eif1,
Hspb7, Samm50, Mdfic, Pfn2, Adss1, Nnt, Kif5b, Prkar1a, H2bc4, Kcng2, Cbr4, Drc8, Oat, Timm17a, Ndufv2, Rpl35, Akr1a1, Sub1, Timp2, Rpl7a, Arpc3, Selenot, Rpl17-ps9, Skp1, Uqcrc2,
Pdha1, Ptges3, Dnajb9, Slc25a5, Kpnb1, Mlip, Cct4, Mgst3, Ctss, Optn, Tomm20, Cul3, Mbnl1, Matr3, Oxnad1, Gas1, Sh3bgrl, Cox7c, Ttc32, Immt, Gm9905, Nipsnap2, Gnas, Rpl18a, Mast2,
Chchd2l2, Marchf7, Abra, Trim54, Fhl1, Apoo, Tiprl, Adk, Cdv3, Rsrp1, Mgst1, Ptgds, Polr2e, Spag9, Dhx15, Ptgr2, Acot2, Ahcyl1, Atpaf1, Cd36, Itm2b, Sdcbp, Cycs, Rps24, Prdx6,
Mndal, Sfr1, Rras2, Csrp3, Cd9, Mtch2, Ifitm3, Ptpn11, Glo1, Mal, Rcan1, Gm2710, S100a6, Sbk1, Srgn, Psma3, Ogn, Dlat, Fbxo8, Rab21, Arl6ip5, Gja1, Chmp5, Tspyl4, Emcn,
Mtmr11, Rabggtb, Mospd2, Use1, Sptbn1, Srsf1, Slc35f5, 4932703K07Rik, Sgcg, Klhl7, Coq7, Ly6a, Lypla1, Btf3l4, Tmem70, H2bc24, Cdc50a, Rnase4, Ola1, H2-K1, Pacsin2, Bnip3l, Eif4e, Hibch, Auh,
Hccs, Ubb-ps, Lyz1, Ube2g1, Gatd3a, Cops5, Myot, Cfl2, Hnrnpr, Yaf2, Klhl24, Rpl10, Ktn1, Eif4ebp1, Trdn, Zbtb20, Idh3g, Tcta, Ankrd1, Dsp, Bgn, Nsa2, Osgepl1, Clu, Capzb,
Ltap1, Vldlr, Synpo2l, Snx5, Tspyl1, Ppp1cb, Mybphl, Txlnb, Bccip, Slmap, Tmem38a, Ftl1, Dkk3, Mrpl28, Vps29, Ndufs1, Bc1, Ddx1, Cdc42, Cpe, Tfb2m, Ndufa12, Pitpnb, Zfp106, Gng5,
Lyz2, Psma5, Golph3, Iqschfp, Rps2, Cystm1, Igkj1, Tomm70a, Chac2, Ccdc90b, Atp1a2, Gapdh, Ugp2, Acad11, Ctsz, Ywhaq, Etfdh, Cox7a2, Ube2l3, Pcmt1, Cat, Taf9, Hsdl2, Cetn3, Ptma,
Adprhl1, Fkbp1a, Nppa, AY036118, Fn1, Mcee, Pex19, Cyb5a, Sugt1, Nudt7, Stx7, Prg4, Hspb8, Bnip2, Nptn, Ube2a, Ctsb, Sap18, Cd47, Acat1, Septin7, Ctsl, Ctsc, Csnk1a1, Itgb1,
Echs1, Ndufb6, Ndufa8, Fabp4, Aasdhppt, Tm9sf3, Pttg1ip, Ginm1, Pfdn2, H3f3a, Psmd4, Dad1, Eif3m, Slc25a46, Gabarapl1, Zfand5, Myl7, Trappc6a, Cox6c, Csnk1d, Golga4, Stx12, Fech, Cnbp, Cox6a2,
Myh6, Iars1, Apod, Cfap36, Cpne3, Ppp2ca, Isca1, Pkp2, Ndufs3, Rab2a, Dcn, Ndufa10, Asb11, Inmt, Pf4, Flcn, Ly6c1, Emc4, Acot13, Clint1, Nars1, Prxl2b, Ap3s1, Pigp, Hipk3,
Svil, Sumo2, Idh3a, Cast, Washc3, Fxr1, Snrpd3, Igbp1, Nudt12, Zfand6, Cryab, Ndfip1, Ccni, Lamp2, Marcks, Sar1b, Mterf3, Timm23, Plcb4, Saraf, Atp6v1g1, Serping1, Snora81, 2900097C17RIK, Tecr,
Srsf5, H3c1, Uchl3, Park7, F2r, Abat, Rgs5, Atp5mc3, Sae1, Xbp1, Actc1, Atp6v1d, Cfh, Aldob, Sorbs1, Atp5pf, 4933429H19Rik, Paics, H2-T23, Acox1, Rpl7, Klf3, H2ac19, Acaa2, Anxa1,
Ipo5, Mrpl15, Gstm2, Ighm, Rnf114, Tmed7, Lpl, C3, Fth1, Tmem50a, Ppp1r3c, Gm867, Yae1d1, Rheb, Plbd1, Calm1, Snx2, Mrpl57, Acadl, Fbxo22, Serpinb6b, Slain2, Oaz1-ps, Psmb4, Gm20266,
Psme4, Ufc1, Amd1, Snrpn, S100a1, Slc25a4, Psmb7, Lilrb4a, Myl1, C1qc, Calm2, Chpt1, Myom2, Insig2, Lrtm1, Sulf2, Anapc5, Gpx3, Ubr3, Slc40a1, Dock9, Mrps23, Atp5f1c, Etfa, Atp2a2,
Rpl24, Bnip3, Mapre1, Coxfa4, Rpl11, Rab9, Acsl1, Ubc, Atp5pb, GM20176, Gm6402, C1qb, Cytl1, Atp5mc1, B230337E12Rik, Strn3, Prnp, H1f2, Babam2, Gsto1, Hspb6, Neat1, Csde1, Anxa5, LOC100504949,
Wwp1, H2-T22, Hadh, Dbi, Fcf1, Mb, Myl2, C4b, Gns, Sod2, Atp5pd, Rdx, Scd2, Ids, Pcgf5, Mt2, Sdhb, Adgrl4, Ndufs7, Laptm4a, Gm13363, Plac9, Cnot7, Tnni3, Snapin,
Tnnt2, Tmed2, Commd3, Hagh, Grsf1, Mdh1, Rnaset2a, Lrrc2, Arf6, Nexn, C1qa, Vdac3, Tmem106b, Hsd11b1, Pcbp2, Ifitm2, Cdc37l1, Cox5a, Ninj1, Myl3, Myl4, Nt5c3, Oaz2, Hnrnpa1, Cndp2,
Glul, Pdk1, Snap23, Grk5, Cavin2, Uqcrb, Tmbim4, Mtx2, Ube2b, Atf1, Kitl, Bdh1, Mef2a, Mbd2, Ptpn12, Sypl1, Mcur1, Vps35, Rbm3, Hsp90aa1, Ftl2-ps, Rnf13, Comp, Srp54c, Gm5805,
Chchd2, Ecrg4, Pdhx, Nucleolin, Shisa5, Cav2, Snurf, Gstm1, C1qbp, Psmd6, Sox4, Spcs2, Lamtor5, H2az1, Aifm1, Mzt1, Rbbp7, Lgals3, Psmd7, Pnrc2, Mbnl2, Isca2, Vmp1, Prdx3, Zfp706,
Pum2, 1110004F10Rik, Trappc6b, Ndufc2, Ccl8, Mcts1, Rpa1, Snrnp27, Gsta4, Atp1b1, Gfm1, Smim10l1, Psmd11, Pisd-ps1, Mff, H2az2, Ackr3, Timcc, Tob1, Rab11fip5, Pkd2, Eif5, Bmi1, Gbp10, Selenop,
Efhd2, RAB1, Mdp1, Lonp2, Ifi205, Dynlrb1, Enah, Tpm1, Nudt4, Cox4i1, 2310002L09Rik, Hadhb, Myl9, Sln, Psma4, Nqo1, Btf3, Gpnmb, Rapgef4, H3f3b, Timm10, Fkbp3, Serpina3n, Atp5f1a, B2m,
Map1lc3b, Mpc1, Hsp90b1, Rab28, Rnf34, Atp6v0e, Dctn6, 4921524J17Rik, Eif3j2, Pcolce, Gpx4, Cpxm2, Gm10129, Ckmt2, Pdhb, Abca1, Hmgb1, Dram2, Ppp1r2, Smpx, Serf2, Slc25a20, Rap1b, Pink1, Postn,
Eif4a1, Sar1a, Lum, Maob, Psmb1, BC004004, Ivns1abp, Aspn, Mgp, Rrad, Nfu1, Fam174a, Ndufv3, Mcl1, LOC100505088, Dhx32, Vim, Mob4, Gas5, Rpl12, Tgm2, Pcna, H3f5, Tmem242, Ap1s2,
Eif3a, Timm21, Syap1, Igkv6-23, Cobll1, Mmp3, Psmd12, Ccdc47, Myh7, Rps7, H2-Aa, Tmed10, Rab18, Fabp3, Bsg, Map3k20, Zfp36l1, Selenof, Rdh14, Prelp, Etfrf1, Pcca, Mmadhc, Mrpl42, Morf4l1-ps1,
Rpl37, Got1, Slc25a11, Pnrc1, Yipf7, Rpl23, Esd, Dld, Asf1a, Eef1a1, Aldoa, Tmed4, Lrrc39, Dnpep, Oxct1, Ppm1b, Ghitm, Ryr2, Chchd3, Mkks, Arf4, App, Aox1, Eif2s2, Cisd1,
Atp5f1b, Hsbp1, Dars1, Hibadh, Fnip1, Cyc1, Scp2, Ndufa6, Tacc2, Prune2, Gm13880, Ivd, Serinc1, Rnf11, Tpt1-ps3, Skic8, Vdac1, Cox5b, Slc25a3, Lgals1, Pno1, Egln1, Ephx1, Eif3h, Ncoa4,
Ankrd23, Gabarapl2, Acta1, Rraga, Sacm1l, Smpdl3a, Prdx2, Luc7l3, Vapa, Emc2, Myl12a, Serinc3, Lap3, Acyp2, Hbp1, Prdx1, Mrpl50, Clic5, Creg1, Nampt, Arpc5l, Tm4sf1, Sbf2, Rtn4, Mcfd2,
Eif4b, Nedd4, Ccn3, Slco3a1, Tecrl, Bzw1, Tmem60, Pkia, Nrp1, Clip1, Gdi2, Csf1r, Ciao2a, Cxcl12, Ppp2r5c, Bola3, Dmd, Ifi27l2a, Pln, Igkv8-30, Srp14, Tmem144, Tfpi, LOC630855, Mtfr1l,
Arf1, Mylip, Btg1, Hnrnpf, Ubb, Eif3e, Ndufab1, Tm9sf2, Acadm, Nedd1, H2-D1, Id3, Npm1

Study: GSE25767
